Gene set: 9hr 3-methylcholanthrene
Species: Rattus norvegicus
Database: Enrichr library TG GATES 2020
Set type: genes differentially expressed in rat or human cells and tissues after a compound
Resource: https://toxico.nibiohn.go.jp/english/

Genes (415):
Ugt2b34 Acp2 Cmip Cebpz Bbs5 Dnajb6 Csad Eci2 Slc17a5 Insig2 Thg1l Lims2 Impa2 Gart Xpnpep2 LOC102552343 Tbc1d8 Atf4 Scrn1 Mmp15 Hacd3 Hsph1 Tp53inp2 Tmem62 Unc5cl
Ccdc93 Clec4m Ackr4 Nr1i3 Angptl4 Ska1 Giot1 Urad Fabp5 Masp2 Bbs2 Aass Fgfr3 Ca1 Mgat4b Me1 Neurl3 Srxn1 Ndst1 Iars2 Tmem150c Tspan12 Ifnar2 Nadk2 Dbp
Prpsap1 Gadl1 Nr0b2 Sox17 Plek Dhrs7 Serpina7 Kyat1 Ndufaf4 Cars1 Fads2 METTL7A1 Dst Tinf2 Il33 Gemin6 Pde2a Grtp1 Ankrd46 Anapc2 Tiparp Cyp17a1 Tmem37 Ets2 Psph
Mtmr7 Cpt1a Adamtsl4 Pctp GM14744 Nmrk1 Pafah1b3 IRGM1 Pdp2 Akr7a3 Zfpm1 Stim2 Ppcs Slc25a51l1 Cyp7a1 Pkdcc Ugdh Pmm1 Rnf141 Abcc8 Golm1 Fdft1 Jam2 Iars1 Mospd3
Plce1 Fchsd2 Leo1 Selenbp1 Slc20a2 Adra1b Lig3 Cadm1 Inhba Nr1h3 Ier3 Id2 Atp1b3 Cobll1 Gar1 Meis2 Acly Cavin3 Tgoln2 Nqo1 Vnn1 Otud4 Gas2 Abcb1a Vxn
Cyfip2 Caprin2 Foxp1 Adamts7 Sema4g Nampt Atf5 Lbp Aqp7 Ppp2r5e Yars1 Slc1a2 Glud1 Fam171a1 Bambi Abcg5 Pik3c2g Afmid Atoh8 Cybb Aqp8 Pdk2 Prmt2ip Bkgd Gpam
Il1r1 LOC102557354 Alcam Mis18a Sdc1 Fmo1 Ppil3 H2al2l Ccdc125 Abca1 Mmd2 Eva1c Fads1 Nox4 Nrg1 Atp8b1 Frg1 Atp11c Crym Dynlt3 Kdsr Slco1a4 Lin7a Dnase1l3 Slc25a13
Adam11 Ivns1abp Eml4 Bace2 Krt79 Igfbp3 Txnrd1 Mgarp Slc3a2 Lect2 Mknk2 Slc37a4 Mal2 Mafk Ifit3 Ldaf1 Mrpl47 Parp14 Tle2 Krt18 Shmt2 Slco1a1 Rab30 Pcsk6 Upp1
Calml4 Aspg Pi4k2b Elovl6 Csk Ccnd1 Acot12 Tmem123 Nr3c1 Macir Gclc Mcf2l Ifitm3 Tsc22d1 Slc46a1 Niban2 Mfsd2a Scn4b Gas6 R3hdm2 Crem Zeb2 Rpa1 Stac3 Ackr3
Apbb2 Ap1s3 Crip2 Slc25a46 ALDR5 Fkbp4 Pspc1 Glt1d1 Akr1c3 Mcam Sc5d Sfxn1 Esm1 Mx2 Dyrk2 Xiap Dtnb Coq8a Gss Pigx Rt1-ec2 Tbl1xr1 Ca14 Thop1 Dcaf11
Sh2d4a Smarca2 Hm13 Trib1 Retreg1 Bhlhe40 Bpnt1 Mturn Prelid2 Asl Slc10a2 Slpi Palld Pnpla3 Hacl1 Slco1a6 Rgs16 Pdzph1 Crybg2 Nherf1 Atosa Mgll Rbp7 Fnip2 Fasn
Aldh3a1 Nfib Htatip2 Slc17a3 Irak1bp1 Slc20a1 Chka Nrep ZMIZ1OS1 Arpp19 Tbc1d31 Pgpep1 Tmem268 Lyst Ccnd2 Mrpl43 Nfe2l2 Csrp1 Acy3 Cxcl13 Cyp1a2 Ceacam1 Slc16a12 Asns LOC102555400
Tcea3 Elovl5 Elapor1 Slc1a4 Ube4b Cant1 Mims2 Mtus1 Arhgef26 Cdkn1c Bud23 Lrp3 Smpd3 Anxa7 Pold4 Nfu1 Hpse Acer2 Pfkfb1 Enpp3 Rnf170 Timm8a1 Slc22a30 Shank2 Eri2
Fbxl17l1 Fam8a1 Cask Dpy19l3 Tubb4b Cldn14 Fgf1 Hykk Ctps1 Wipi1 Akr1c8 Sulf2 Clock Lhfpl2 Angptl2 Gls2 Spink1 Prxl2c Ddhd1 Papss2 Ccl5 Nnmt Fabp4 Azin1 Cyp1b1
Exoc3 Ankh Inmt Klf11 Manba Fpgs Pla2g12a Adss1 Gprc5c Entpd5 Ell2 Foxa1 Otub2 Zfp422 Stard4 Abhd5 Slc4a4 Phf6 Zfp467 Tsku Tmem86a Shb Plcb1 LOC102546572 Fbxo5
Cap2 Reps2 Veph1 Nat8f5 Carhsp1 Slc2a5 Plekha1 Tfcp2 Tef Tbx3 Acsm3 Creg1 Cimap1b Cxcl14 B4galt6 Sez6 Kcnj15 Nup153 Glrx Nceh1 Fgfr4 Pcp4l1 Rxrg Mybl1 Epb41l1
Tmem50b Rnf113a2 Fam89a Aebp2 Igfals Gbp7 Krt4 Slc41a2 Slc35d2 Kctd2 Cyp1a1 Hdc Prodh1 Pard3 Slc25a48
